Organism: Homo sapiens
Source: Enrichr library LINCS L1000 Chem Pert
Set type: genes differentially expressed after treatment with a drug or compound
Resource: https://clue.io/

Up-regulated or higher (69):
AKR1C1, AKR1C2, APOD, ARHGEF3, ARL4C, CCNG2, CFB, CFI, CHI3L1, CTSK, CXADR, DDC, DPP4, DUSP4, EFNA1, ETV1, F13A1, F2RL1, FBLN1, FCGBP, FGFR2, GATA3, GPNMB, GPRC5B, HGF,
HOXD1, HPGD, HS2ST1, IL1B, LCN2, LPAR6, MAF, MAFB, MAN1A1, MS4A6A, MTSS1, PDGFRA, PELI1, PERP, PLAAT4, PYCARD, RAB25, RAB29, RABGAP1L, RAP2A, RCBTB2, RGL1, RRAGD, S100A8, SELENOP,
SERPINF1, SH3YL1, SLC35F2, SLC39A4, SLC7A7, SOD2, SOX4, SPINK1, SPINT1, STAP2, SYNE3, TRPS1, VAV3, VNN1, VTCN1, XIST, YPEL5, ZNF292, ZNF91

Down-regulated or lower (54):
SPP1 TMEM47 CSRP1 TPM2 EIF1AY SNAP25 SLC16A3 MYBL1 CAPNS1 ENG NME4 PRSS23 TUBB MT1E PGC TGM2 GBP1 MGLL COL5A1 ELN PLAC8 APOC1 GPI IARS1 AXL
IFRD2 IGFBP4 STAT1 DDX3Y TNFRSF11B TPM1 EMP3 SRM CAVIN1 DLC1 JCHAIN PBK F3 MALL CD24 PLOD2 PHB1 TP53 MICAL2 CCN1 WDR1 KRT7 GGH ELAVL1 EIF5A
PCNA MCM5 SERPINE1 GPX1

Gene list: LJP006 HS578T 24H-dasatinib-3.33
